Set: CPC006 HCC515 6H-pifithrin- ?-10.0
Species: Homo sapiens
Database: Enrichr library LINCS L1000 Chem Pert
Set type: genes differentially expressed after treatment with a drug or compound
Resource: https://clue.io/

Up-regulated or higher (41):
- LOXL1 (lysyl oxidase like 1)
- AASS (aminoadipate-semialdehyde synthase)
- HSPH1 (heat shock protein family H (Hsp110) member 1)
- B3GALT1 (beta-1,3-galactosyltransferase 1)
- ASGR2 (asialoglycoprotein receptor 2)
- CLTB (clathrin light chain B)
- PTK2B (protein tyrosine kinase 2 beta)
- APOC4 (apolipoprotein C4)
- CDHR1 (cadherin related family member 1)
- ERLIN1 (ER lipid raft associated 1)
- CEP97 (centrosomal protein 97)
- PHGDH (phosphoglycerate dehydrogenase)
- BAZ2A (bromodomain adjacent to zinc finger domain 2A)
- TOMM70 (translocase of outer mitochondrial membrane 70)
- ZNF586 (zinc finger protein 586)
- APBB2 (amyloid beta precursor protein binding family B member 2)
- ABAT (4-aminobutyrate aminotransferase)
- DMAC2L (distal membrane arm assembly component 2 like)
- AMZ2 (archaelysin family metallopeptidase 2)
- KLHL21 (kelch like family member 21)
- ALDOB (aldolase, fructose-bisphosphate B)
- ABCA1 (ATP binding cassette subfamily A member 1)
- SH3BP5 (SH3 domain binding protein 5)
- TMEM258 (transmembrane protein 258)
- NR0B1 (nuclear receptor subfamily 0 group B member 1)
- DEXI (Dexi homolog)
- BRCA2 (BRCA2 DNA repair associated)
- CLN3 (CLN3 lysosomal/endosomal transmembrane protein, battenin)
- POLD4 (DNA polymerase delta 4, accessory subunit)
- SNAP25 (synaptosome associated protein 25)
- DTL (denticleless E3 ubiquitin protein ligase adapter)
- PMM2 (phosphomannomutase 2)
- ACTL8 (actin like 8)
- IGHM (immunoglobulin heavy constant mu)
- MELK (maternal embryonic leucine zipper kinase)
- HSP90B1 (heat shock protein 90 beta family member 1)
- CASKIN2 (CASK interacting protein 2)
- AMT (aminomethyltransferase)
- DICER1 (dicer 1, ribonuclease III)
- LYRM1 (LYR motif containing 1)
- CD84 (CD84 molecule)

Down-regulated or lower (30):
DCAF6 COPS8 FFAR2 KLK13 BEX4 BRD4 PDE4DIP NALF2 DPT FZD9 CYP3A43 CYLD AFF1 CYP51A1 MYO10 PTPRC ARHGEF18 GJD2 DGCR6L CDC14B AURKA CAPN9 MTCL1 COPS7B HESX1
CEACAM5 MYCBP2 CGREF1 H2BC8 PRRC2C
